Organism: Mus musculus
Source: Enrichr library Gene Perturbations from GEO
Set type: genes differentially expressed after knockdown, knockout, mutation or overexpression of the named gene
Resource: http://www.ncbi.nlm.nih.gov/geo/

Up-regulated or higher (230):
1810055G02Rik, 3930401B19Rik, Abcb11, Abcb4, Acox1, Afm, Agxt, Ahsg, Alas1, Aldob, Amacr, Ambp, Amdhd1, Ang, Apcs, Apoa1, Apoa2, Apoe, Apof, Apol9b, Apom, Apon, Por, Asl, Ass1,
Tat, Azgp1, BC089597, BC094435, Btg2, C2, C3, C4b, C4bp, C8a, C8b, C9, Calr, Ccl9, Cd302, Cd5l, Cebpb, Cfh, Cfhr1, Cfi, Clu, Comt, Cp, Cpn2, Cps1,
Crot, Ctsc, Ctsl, Ctsz, Cxcl1, Cyp2b9, Cyp2c39, Cyp3a13, Cyp4a10, Cyp4a14, Crp, Dnajc12, Ebpl, Eef1a1, Eef1b2, Egfr, Egr1, Ehhadh, Lbp, Elovl2, Elovl5, Erdr1x, Errfi1, Etfb, F10, F2,
F7, F9, Fabp5, Fads2, Fbp1, Fetub, Fga, Fgb, Fgg, Fgl1, Fh1, Fn1, G0s2, G6pc1, Rgs16, Gdpd3, Gm10335, Gm13363, Gm16374, Gm3579, GM3601, Gm5805, Gne, Got1, Gpcpd1,
Grhpr, Grn, Gstt2, Gys2, H2-D1, H2-K1, H2-L, H2-T23, H6pd, Hacd3, Hc, Hgfac, Hp, Hpx, Hsd17b6, Hsp90b1, Ifitm2, Ifitm3, Igfbp1, Igfbp2, Iigp1, Itih1, Itih2, Itih3, Itih4,
Klf15, Kng1, Laptm4a, Lcat, Lcn2, Ldha, LOC100044627, Lpin1, Lrg1, Lsr, Ly6a, Mbl1, Mpeg1, Mt1, Mt2, Mup3, Mup7, Ndufs2, Neat1, Nnmt, Hrg, Oaf, Orm1, Orm2, P4hb,
Pank1, Pck1, Pdia3, Pdia5, Pdia6, Pglyrp2, Pigr, Plg, Plin2, Pnpla7, Ppib, Prg4, Prtn3, Pzp2, Qsox1, Rapgef4, Rbp1, Retreg1, Rnase4, Zfp36, Rpl13a, Rpl14, Rpl17-ps10, Rpl26, Rpl34,
Rpl38, Rpl4, Rpl41, Rpl6, Rpl7a, Rps14, Rps15a, Rps18-ps6, Rps24, Rps5, Rps9, Rrbp1, Saa1, Saa2, Saa4, Sds, Scarb1, Sdc1, Selenop, Serpina10, Serpina1c, Serpina3m, Serpina3n, Serpinf2, Serping1,
Slc25a22, Slc25a47, Slc27a2, Slc37a4, Slc38a2, Slc3a1, Slc41a2, St6gal1, Stat3, Steap4, Suclg1, Sult1a1, Tfr2, Tmed5, Tmem176a, Tmem176b, Tpt1, Trf, Tspan4, Ttpa, Tuba1b, Txndc5, Txnip, Ubb-ps, Uba52,
Uox, Vtn, Wfdc21, Xbp1

Down-regulated or lower (370):
Sod2 Ndufv1 Cryz Bkgd Slc25a5 Pecr F12 Ttc39c Pgrmc1 Eif4a2 Chpt1 Chchd10 Gstt1 Itm2b MARC2 Akr1c13 Ndufa13 Dclre1a Hamp Ugt2a3 Selenbp1 Pah Hba-a2 Gk Apob
Mid1ip1 Hsd3b3 Gm5526 Idh1 Aox3 Ugt2b34 Rpl22 Ftl1 Qdpr Apoc4 Mpc2 Keg1 Cisd1 Gstk1 Atp5f1e Slc40a1 H2bc13 Ces2a Ndufb11 Trp53inp2 Cyp1a2 Ugt2b5 Pxmp2 Dcxr Oaz1
Gsta3 Slc35d1 Sptssa Cyp2c23 Cdo1 Rpl10 Acat2 Hhex Atp5pf Tm7sf2 Rabac1 Cd1d1 Dio1 Rdh7 Hmgcs1 Abat Nrep C6 Ces2c Cebpa Bckdhb Gpx4 Ndufb10 Sdhb Lect2
Atp5mc3 H2bc4 Pnpo Oaz1-ps Dusp1 Slc47a1 Gstm1 Cyb5r3 Fmo5 Aldh1a1 Apoc3 Haao Atp5me Serpina6 Gsta2 Sord Gclc Krt8 Igfbp4 Adi1 Alad Nit2 Plpp3 Cox7a2 Cyp2a12
Methig1 Mbnl1 Aldh1a7 Ces1g Serpina3k Ca3 Aadac Abcc3 Ndufb3 Hnrnpu Sec14l2 Hibadh Gck Park7 Bnip3 Mmd Ndufa6 Dstn Lamp1 Cox5a Mug1 Psap Pygl Fah Bckdha
Atp5f1a Uqcrb Tsc22d1 Tst Hspa1b Herpud1 Rgn Ces1c Atp6v0c Abcd3 Hint2 Prdx6 Cox6a1 Gamt Cyp2d10 Acox2 Hsd3b6 Uqcr11 Fdx1 Ndufc2 Ugt2b1 Cyp27a1 Cyc1 Lactb2 Dhrs1
Cyp2j5 Agmat Lipc Ei24 H2ac18 Acaa1b Cyp2a5 Sucnr1 Ddt Gm10221 Msmo1 Sec14l4 Prdx5 Cers2 Ftcd Cmbl Tle5 Eif1 Dmgdh Pex11a Nudt7 Cyb5a Gm12481 Msrb1 Lyz1
Nipsnap1 Etfa Akr1a1 Mbl2 Hagh Clec2d Cox6b1 Tlcd2 Pebp1 Tmbim6 Cat Sult1b1 Scd1 Dgat2 Sardh Adh1 H3f5 Micos10 Akr7a5 Idi1 Ndufb6 Chchd2 Cox6c Blvrb Tmem205
Nsdhl Atp5po Prodh Cyp7b1 Aadat Gsta1 Cox4i1 Bhmt2 Cyp4f14 Fasn Tdo2 Ppia Csad Acss2 Gstz1 Dnaja1 Pgm2 Akr1d1 Me1 Ndufv3 Atp5mf Tmt1a Elovl3 Ndufv2 Srebf1
Aldh2 Ptms Pipox Upb1 Nat8f2 Atp5f1b Adh5 Cyp3a25 Bhmt Serpinf1 Hsd17b11 Hpgd Fads1 Creg1 Ephx2 Psmb7 Got2 Sc5d Ndufs5 Oat Ndrg2 Mdh1 Aldh6a1 Slc25a3 Hsd3b5
Adh4 Angptl3 Dynll2 Leap2 Ndufs3 Esd Inmt Fmo1 Morf4l1-ps1 Ttc36 Gulo Gpam Psma4 Gsta4 Otc Txn1 Pex7 Ndufb5 Amy1 Aldh1l1 Ubc Hadh Hsd3b7 Gstp1 Acat1
Hint3 Serpina12 Aco1 Edf1 Hsd17b4 Hsd11b1 Serpina1b Stmp1 Ndfip1 Cideb Acsl1 Iscu Aldh3a2 Rnf181 Akr1c6 Ndufb8 Ces1f Ndufb4 Atp5f1d Mpc1 Atp5pb Reep6 Ephx1 Etfdh Fdft1
Cyp4v3 Sar1b Hspa8 Cyp2c54 Hamp2 Uqcrc2 Atp5mk Myl6 Akr1c20 Ces1d Cyp2c50 Slco1b2 Psmc2 Akr1c12 Abcg2 Abcc2 Uqcrc1 Cox5b Ndufa1 Apoh Sdha Nr1h4 Higd2a Cyp2c29 Hsd17b10
Cyb5b Rps27l Cyp2d9 Tlcd4 Ptprd Pm20d1 Dcn Echs1 C1qbp Fdps Ces3b Dcaf11 Stard10 Apoa4 Mia2 Slc19a2 Gjb1 Serpina1a Fabp2 Slc22a30 Pgk1 Apoc1 Ugt1a10 Ppp2r5a Gpt
Cyp2c68 Ndufa2 Acaa2 Ghr Mug3-ps Ces1e Gpt2 Cd81 Glud1 Acadm Zfp36l1 Thrsp Ndufb9 Akr1c14 Cyp4a12a Pon1 Atp5pd Naca Btg1 Bcap31

Gene list: Akt1 activemutant mouse GSE9484 sample 2055
Study: GSE9484
